Organism: Homo sapiens
Source: Enrichr library RNA-Seq Disease Gene and Drug Signatures from GEO
Set type: genes differentially expressed between conditions of a GEO RNA-seq study
Resource: http://www.ncbi.nlm.nih.gov/geo/

Up-regulated or higher (496):
ME2, DHX15, FDFT1, NME1, GRN, LCP1, HNRNPF, SFPQ, WDR6, FUBP1, POLD2, GART, PRPF19, GBE1, TRIP12, SYNPO, CELF1, RPA1, CCT6A, EIF1AX, ANKRD17, SUPT6H, TNFRSF8, BIRC3, TNFAIP3,
IPO7, ASCC3, ZC3H12C, POLR1A, PSMC3, DTX4, FARSB, PTP4A2, CAND1, SUPT16H, PSIP1, MSH2, COTL1, SRRT, AP2A1, GSDME, ATIC, ACLY, KPNB1, RBMX, ETF1, TFRC, ZBTB38, RAD50, HUWE1,
U2AF2, MICAL3, CLUH, PEG10, PFKP, C1QBP, GSPT1, MAP4, YWHAB, YWHAG, SF3B3, PFN1, SNRNP70, CRYBG1, SYNCRIP, DHX9, MARCKS, HSPA4, IPO4, IGLV8-61, IGKV1-17, OGDH, STIP1, MT-CYB, RBM25,
SPN, DPYSL2, EIF4B, HEATR1, IARS2, NBEAL2, VASH2, HNRNPL, NOLC1, WARS1, UBTF, EPRS1, HIC1, ATAD3A, SMC1A, CCT3, HNRNPDL, TUBB4B, MDH1, PSMD1, PRDX1, SSRP1, MDM2, DFFA, CALR,
CFLAR, ACTR3, HSPD1, DPP3, HSPA5, ITGAL, EWSR1, POLR2A, ACTN4, MT-ND3, EIF4G1, PTGES3, CBX5, MT-CO2, EIF3C, MTATP6P1, NONO, IARS1, DDX6, RAN, XPO6, MYH10, E2F7, NUP188, MT-ND4,
IMPDH2, ESYT1, PGAM1, MAVS, CIRBP, PDIA6, RNF213, SERBP1, TTLL12, MLEC, HSPA9, FUS, MFN2, ST3GAL2, RANBP1, NCF2, PASK, TYMS, CTNND1, NUP160, GLUL, PFAS, PHB2, PRKCB, IGHG3,
MT-CO3, CCT7, ACTG1, MCM4, SSH1, CAPRIN1, DEK, BASP1, TCOF1, CCAR2, RASSF4, HSPH1, SRSF10, DDIT4, SEC11C, GAS7, BCLAF1, HSP90AB1, FMNL3, HNRNPD, FKBP4, MT-ND2, PKM, UBXN7, PLCG2,
MCM7, CDKN1A, PA2G4, GCN1, MT-ND1, HNRNPA1, G3BP1, MACROH2A1, IGHV4-59, UBA1, FLNA, DCAF7, PRMT5, IDS, BAG6, VOPP1, NOC2L, HTT, EIF5, CDC37, AK4, PSME3, TOP1, MSH6, HSPA1B,
BOP1, SLC25A3, XRCC5, SUGP2, GYS1, VDAC1, TCF7, SRSF1, PSMD11, RAPGEF1, BZW1, PDIA4, THOP1, VDAC3, DSG2, RRM2B, SMC2, ACADM, UBE2G1, IL2RB, CYTH1, ASB2, PRKDC, MCM2, ARID3A,
ATP5MC3, ALDOA, TRAP1, TNFSF4, TYK2, KHSRP, UHRF1, NPM1, PPAN, CCR7, CNOT1, PIK3CD, CTSZ, DHCR24, DDX18, MOB1A, RAP1A, MT-ATP8, PPP1R16B, TAF15, SMARCA4, WDR1, LSP1, CYCS, MT-ATP6,
SNRNP200, TPM4, HNRNPAB, GPI, VCP, UBB, CYB561A3, ENTPD1, SLFN5, CBX6, ANKRD52, SCRIB, REC8, DYNC1H1, TRA2B, VPS35, CAB39, CELF2, RANBP2, NUCLEOLIN, TCP1, PRRC2A, MGLL, PLXNB2, TUBG1,
STRAP, MATR3, SRM, HYOU1, PEBP1, CHD4, JUP, MYH9, MT-ND5, DDB1, PTK2B, CACYBP, ZMIZ1, ODC1, EIF2S1, IGHV3-23, HNRNPA2B1, IMMT, TPM3, AZIN1, DBNL, TARDBP, LMNB2, RSU1, ILF3,
HNRNPM, TSR1, IRF4, TUBA1B, DCTN1, ENO1, MSN, CDK6, DIAPH1, CCL22, EIF5B, LRBA, SON, MCM5, SRI, MTHFD1, HLA-DRB1, SMARCA2, RARS1, SRGN, EIF4G2, PPM1G, CCT4, PSME2, LDHB,
RBM3, PAICS, ARF3, GDI2, VARS1, EIF3A, CHI3L2, CALM2, KLHL6, CD44, PABPC4, CANX, CCT8, PFKL, AP2M1, DNAJA1, SCARB1, CSE1L, ITPR2, MYL6, HLA-DRB4, BSG, NIBAN1, FARSA, ATP6V1A,
PSMD2, MCM3, TOP2B, GOLGA8A, FAM120A, DDX1, ACTB, NUP153, NOP14, SRCAP, ATP2A2, TFDP1, DHFR, FGR, UBAP2L, MYBBP1A, TUFM, HNRNPA3, CCND2, MTOR, POLE, HSPB1, STARD7, UBE2N, TNPO1,
EML4, HDLBP, AFAP1L2, CAD, RPL27, HNRNPK, PTPRC, SMARCC2, IGKV3-15, HSPA8, DDX24, PCNA, HSP90AA1, H2AZ1, STT3B, ANXA6, CCT2, API5, LASP1, NAP1L1, AICDA, ENO2, MCCC2, LAMP3, PARP1,
ZMAT3, ACTR2, MT-ND6, ANKRD33B, PRPF8, XRCC6, NSD2, XPO1, LAPTM5, CFL1, HELLS, BRI3BP, FEN1, LARP1, HCFC1, CYP1B1, MT-ND4L, STK38L, NUDC, YBX1, FTL, RPL7L1, ILF2, PCM1, GLS,
IGKV1-5, HIPK2, DNM1L, SMARCA5, EIF5A, SORL1, TLN1, IGHV4-39, CIITA, BCAT1, ITGB7, POLR2B, CLTC, TRAF1, RRM1, RPS17, DDX46, DNMT1, CDK4, LMNA, SMARCC1, TPI1, NUP155, PAFAH1B1, PSMB4,
TMPO, PDCD11, CCT5, TUBB, POLDIP2, NR3C1, CPOX, RFTN1, NCOA3, NCOR2, POM121, ACAT2, DDX21, RUVBL1, HSPE1, ATF5, NAT10, CYFIP2, TRIM28, FASN, PRRC2C, ATP5F1A, ATP5F1B, YWHAQ, YWHAE,
ST13, BHLHE40, ATXN10, PHB1, HNRNPU, MAT2A, RBM19, SLC25A39, ARPC5, MBD2, SRSF2, AKAP13, GTF2I, CD226, IPO5, NOP56, BLTP2, SF3A1, EIF3B, SPCS3, LDHA

Down-regulated or lower (496):
EEF1D, EIF2AK1, RPS25, HLA-DQB1, GRAMD1A, RPS15A, SAMD9, RPL36, SETX, NCF1C, HELZ2, RPL26, CLIC1, ERAP2, HSH2D, PIM3, IGLC2, SPTBN1, IFI6, P4HB, CD164, ARHGAP17, SYVN1, IFIT2, UBC,
GSTP1, CNPY3, SLC38A2, ARPC1B, EEF2, CENPF, TNFRSF13B, TLE5, TNFRSF13C, RPL23A, RPLP2, DDX5, RPS7, ARL6IP1, RPS28P7, SNX8, RPL9P8, PTMA, SAMD9L, DAZAP2, ST6GAL1, EIF3F, DUSP5, EIF1, RPL27A,
SLAMF7, RPL35A, FAU, PARP14, SLC1A5, LGALS9, MKNK2, TXNIP, RPL18A, MTRNR2L6, NR4A1, OGT, RPL18, RPL34, LRRFIP1, LYN, TRMT112, PCGF5, LCK, LIMD2, ZFP36, PPP1R15A, MX2, CCNB1IP1, REPIN1,
RPS13, ICAM3, H1-2, RPLP1, RPS11, HMGCS1, CD70, ARPC3, RPL15, HERC5, SCIMP, RPS6, TOMM7, CNBP, RPL6, RPS20, COX8A, AFF1, PMAIP1, GYPC, EIF3L, RPL32, MIDN, NME2, RPL36AL,
HNRNPH1, PSMB9, RPS8, CYTIP, STK24, CD79A, IGKV3-20, CHLSN, CD83, ARHGAP9, GNAS, RPS15, PDLIM1, RPS9, OXA1L, IGHV1-12, EIF3D, NFKBIA, PTPN1, IGLV3-25, SASH3, RPL10, CCR6, CD99, RPS2,
MEF2B, CD82, SLAMF6, CCL3, RUNX3, FCRL5, SNX11, BTN3A2, SHISA5, CUTA, STMN1, WNT10A, ASPM, GAPDH, RPL13A, ADAR, ERP29, IGKV1-33, EVI2A, SEL1L3, RPL21, CD52, LRRC75A, COX5A, HLA-B,
RPL14, ANXA11, PIK3R6, AP3S1, OGA, PPIA, HLA-DQA1, LILRB1, PTPRCAP, PLIN3, PRPF6, RPL13, IFI16, NCF1, KTN1, IER2, GPSM3, HLA-DRA, WDFY1, TMSB10, RPL7A, COX7C, PGK1, SLC2A3, AGRN,
TMC8, NOB1, TAP1, IGKV4-1, UQCRH, IGHV3-49, SPIB, PLAC8, INSIG1, IL32, GTPBP1, VIM, WDTC1, RPS19, IGBP1, SUN2, PRKCSH, MX1, RGS1, FCRLA, COL5A1, RPS24, RPLP0, UNC93B1, CCNG1,
SYNE2, STAT2, CD300A, HMGN2, CNDP2, CCDC50, RAC2, RP11-577H5, JUNB, KDM6B, POLR1D, RP11-371A22, RPL5, MCL1, RPL24, PAX5, RPS5, CD40, IGHV3-33, SOCS3, UBE2S, ELF1, SERF2, IDH2, KLF6,
CDC42SE2, CD22, VASP, CAPZB, TC2N, RACK1, IRF7, ANP32B, HNF1B, TAPBP, TLK1, IFITM1, JCHAIN, RPL38, FCER2, NOP53, UBE2L6, ADAM8, XAF1, RPL35, PPDPF, EIF2A, BTBD2, IGHA1, SREBF2,
UBALD2, IGHM, RPS26, ZFAND3, TMA7, LPCAT1, SZRD1, SAT1, H3-3B, CALM3, RHOC, TGFB1, RPL28, ATF4, IFI44, IFIH1, HLA-DRB5, CD53, DBNDD1, HLA-C, IGHD, MTRNR2L12, SNHG32, RPL3, RNASET2,
EBI3, EIF3E, RHOF, DDX3Y, RBCK1, FXYD5, IL2RG, CD55, IFITM2, CSRNP1, PLA1A, RPL4, ANXA2, IGHG1, RNASEK, P4HA1, CD79B, RPL36A, IFIT3, IGHV5-51, CD69, TXNDC5, FCMR, WIPF1, CCNI,
ISG20, HLA-E, RNF157, FSCN1, FGD2, B2M, CCNB1, SAMSN1, RAPGEF2, TSC22D3, GNG7, RPS16, GLUD1, MYL12A, ARF1, RHOG, RPS12, ARHGAP45, RGS10, RELA, IGHV3-48, SYNGR2, MIF, HNRNPC, RPSA,
MTRNR2L8, TSPO, IGKC, IGKV1D-13, EGR1, EEF1G, LGALS1, UBE2J1, RPS3A, ATP2A3, IRAG2, LAT2, ISG15, PTEN, UNC13D, MTPN, RPL11, OAS2, RPL37, RSL24D1, AKT2, IL27RA, SLC3A2, IGHV1-69-2, NIPSNAP1,
BIN1, SUSD3, CHD2, CCDC69, RPL29, GADD45B, B4GALT1, SSR2, RPL10A, MKRN1, FNBP1, HLA-DPA1, RPS4X, HLA-F, RPS10, SELL, OPTN, BRD2, NNT, AP000769, SRSF5, RPL22, RPS18, RPL30, SARAF,
CD74, IGHV1-18, SLC25A6, CHL1, GRHPR, PLK1, MS4A1, MARCKSL1, RPS29, APP, PFKFB4, RHOH, IGHV3-21, GNAI2, AMFR, CYBA, RBBP6, IFIT1, RPL39, CTSC, MALT1, GPCPD1, DHPS, PIM2, NT5C3A,
BTG1, GRK2, RPL19, RPS21, RHOB, SERPINB9, POU2F2, CD48, RBM38, RPL12, RB1, RGS2, PRR11, SHKBP1, BTF3, TMBIM6, IGLV1-40, H3-3A, FOS, IFI44L, MTRNR2L1, ETS1, DUSP2, LTB, RPS14,
JUND, HLA-A, DUSP4, EIF3H, ADD3, LY6E, RPS23, RPL23AP42, EVI2B, CARD11, OAS1, HADHA, SINHCAF, RPL7, GNB1, ACAP1, NCKAP1L, IGKV1-16, RPS3, TPT1, POLD4, TLE3, SNX25, ATP5MC2, RP11-572P18,
CD37, NACA, PABPC1, LPGAT1, CSDE1, HMGB2, STAT1, RPS28, PTPN6, RAD21, APOL1, ANXA5, PIM1, TCL1A, LITAF, OAZ1, RPL31, TMC6, RPS27, RPS27A, FTH1, PSMB10, EEF1A1, CDK5R1, UGCG,
SEMA7A, UBE2R2, RPL41, BLNK, RPS2P5, BST2, RPL17, CORO1A, HLA-DPB1, PSAP, B3GNT2, RGS19, DRAM2, SLC44A2, FMNL1, RPL37A, STX16, IGKV1D-39, RPL8, TNFSF9, YWHAZ

Gene list: L254F mutation Lymphoblastoids GSE74263
Study: GSE74263
